Gene set: Fam46C Fastening Head Flagellum GSE124233 1
Species: Mus musculus
Database: Enrichr library RNAseq Automatic GEO Signatures Mouse
Study: GSE124233
Set type: genes differentially expressed between conditions of a GEO RNA-seq study

Up-regulated or higher (250):
Colq, BC048507, Gm13238, Hmgb4, Btbd35f13, Mrm3, Ndel1, Rab11b-ps2, Syt2, Spanxn4, Smok3a, Sp9, Myh3, Cd8b1, Spata31f1d, Defb11, Gm28107, Rhox1, RP24-445L16.4, Glp2r, mt-Nd6, Trappc2l, Gm7958, Gm21344, Slc60a2c,
Tshb, Zfp708, Tas1r1, Nlrc4, Pou6f2, Ndst3, mt-Nd3, Il9r, Entrep1, CH25-588N10.2, Gm9630, Iqcf1, Rnf144b, Pgcka1, Gm21923, OLFR13, Saxo5, Cimap2, Nup43, Hectd3, Prickle2, Tgm4, Slc7a7, Gm6741, Slc17a8,
Il1rl1, Lime1, Chchd7, Speer1k, Gm43752, Gm2163, Klrb1, 4930515G13Rik, Zfp934, Ankrd23, Gm9211, Kmo, 1700129C05Rik, Mgat4c, Gm4791, Ptges2, Gm20827, Fmn1, Coq10a, Aox4, Rbmyf7, Slc47a1, Mylpf, Gm14117, mt-Nd5,
Ccl27al, Gm13394, Art5, Gm21209, Gm28952, Gm15807, Nlrp4e, Mybpc2, GM42641, Abca13, Stx1b, Ct55, Gm15455, Chchd3, Nat8f2, Lcp2, Gck, Ackr4, Ccdc202, Asb7, Gm29666, Esrrb, Pcdh12, Gm26991, Cimap3,
Actr1b, Gm8896, Gm20851, 4933417G07Rik, Gip, Plekhn1, Cox17, Gm21425, Malrd1, Rab27a, Btbd35f15, Gm13301, Gm11701, Gm29503, 1700028B04Rik, Crppa, Sack1f, Gm3415, Guca1a, Gm21573, Or6d12, Gm2244, Gm21985, BB287469, Gm21287,
Zfp799, Hrh3, Sftpd, Zfp933, 4921539E11Rik, Rab3il1, Krtap24-1, Gcm1, Kbtbd12, Gng8, Gm11149, Fgd3, Epb41l4a, 2700099C18Rik, Hs3st4, Kcnh3, Kbtbd3, Scgb2b22-ps, RP23-179K7.3, Fgb, Gm21721, Spire1, Kcnk2, RP23-74O12.7, Fer1l4,
Zfp7, Ppp1r2-ps6, Fancb, Ablim3, Actn2, Pcdhga8, Mocos, H2AFB1, Gm3752, Gm5554, Apoa2, H2al1g, Gm36891, Cdhr1, Cbr2, Mlycd, Adra2b, Kif5c, Gm21787, Gm20904, AC139131.1, Pcsk2, Gm6228, Ncoa7, Gm20797,
Impg2, Rpl3-ps1, Slc10a2, Fam89a, Gm20589, Ppargc1a, Reg1, mt-Atp8, Rpl35rt, Gap43, Gm10382, Ccdc121, 1700022A21Rik, Rps27rt, Cst8, Pcdh19, Gm3551, Csnk2a1-ps3, Slc9a4, Scgb2b23-ps, Col9a1, Pakap, Gm12057, Speer4f2, Capn13,
Ppp1r2-ps1, Rasgrp3, 4930474N05Rik, Cd7, Gm13813, Gm21802, Cpne4, AC087559.2, Rps7-ps3, Col22a1, Ankrd68, Pkp3, Tmem254, 1700110I07Rik, Samt1d, Tlr11, Lefty1, Gm15568, Tnp1, Fbxo46, Gm17229, Gm29427, GM28372, Chrna1, Tac1,
Fbxl6, Enox2, Inpp4b, Gm20850, Acvr2b, Defb45, Gm21518, Vgf, Wfdc5, Rplp0, Col11a2, Tpo, Abra, Lyz1, Ttc14, Zcchc18, RP24-116C19.5, Rabif, 2610021A01Rik, Lmntd1, Teddm2, Itga2b, Spata31f1b, mt-Nd4, Cd247

Down-regulated or lower (250):
Cyp2c29, Fkbp10, Tmem176a, Aldh3a1, Lcn2, Mapk8ip1, Gm20880, Ighv1-56, Klk1b1, F830016B08Rik, Ly6e, Klk1b16, Acot2, Foxb2, Ldlr, Hand1, Egr1, Tent5c, Trbc2, Fam228b, Scd1, Gm45140, Gm9625, Atp6v0a4, Cyp2d22,
Eif2ak3, GM43796, Zbed6, Adh1, Tmem156, Cfhr3, Rpl36a-ps2, Gm20816, Gm3573, Slc13a1, Cst3, Rbmyf3, Cd36, Apoe, Gm15583, Fxyd1, Psen2, Gbp5, Gm3127, Arx, Pcdh11x, Tyw2, Odf1, Sdc2, Gm28557,
Lrg1, Hoxb7, C3, Ugt1a7c, H2-Aa, Col6a5, Gm21875, Lars2, Tnfsfm13, Gm5755, Hectd4, Gm20814, Or5au1, Tmem14a, Zfp1009, Gm20772, Gm12896, Serpina3c, Camk1, Tinagl1, Aldh1a7, Hba-a1, Gm20866, Gm4332, Cldn34-ps,
Lbh, Gsap, Or5ac17, Cpsf4l, Pyroxd2, Gm28700, Gm13169, Ifnar2, Serpina3n, Palm3, Gm10297, Lgals3bp, Rasa4, Gm12751, Gm21882, Klhl29, Gm10377, Hexb, Btg2, Hbb-bs, Tpra1, Plin1, Vmn2r68, Gm28489, Gm21634,
Fam171a2, Nudcd2, Bpifb5, Ptgds, Gstt1, Igfbp6, Ccl8, Tcn2, Igf2, H2-D1, Smcp, Il17rb, Gm16332, Yjefn3, Hsd3b6, Atp8b4, Bcat1, Ces1d, Gm30638, Rex1bd, Scg5, Wls, GM15662, Mfap4, Rhoc,
Tap2, Gm20844, Meiob, Cdhr5, Pon3, C1rl, Cuzd1, Six2, Wnt5a, Rasgrf1, Cd24a, 9930111J21Rik1, Dnah5, Pcolce, Mia, Il13, Kcnq2, Ctnnbip1, C4b, Nmnat3, D430041D05Rik, Gm7954, Ctsh, Stab1, Ddi2,
Ggh, Htra1, AC182748.3, Cfhr1, Slc3a2, Itgb2, Atp5mc2, Gm5797, Ms4a6c, Scarf2, Apoc1, Zfp619, Insl3, Klk1b21, Olfm2, Gm13123, Gm21758, Synb, Gm14434, Klk1b27, Gm10230, Stmn2, Gm8113, Hba-a2, Col12a1,
Gpx3, Ugt1a2, Itih2, Tbx2, Cyp4f14, Gm7694, Gm20805, Sult1e1, Agt, Lzts1, Serping1, Amy1, Bcam, Gm5123, Cilp2, C1ra, Aldh1a1, Gm15429, Gm10376, Bhmt, Gm29495, Fitm1, Plxnb1, Thsd1, Nnat,
Chd9, Nanp, Gpm6a, Clec10a, Gm7887, Itgb4, Cyp21a1, Tmem176b, Ghr, Ugt1a6a, Eif1ad6, Selenop, Padi1, Tcp11l1, C87414, Ogn, Acot1, Gm12895, Ecm1, Wnt11, B2m, Gpc3, Gm18800, Myo15b, Spon1,
C2, Serpinf1, Amotl2, Ssxb15, Gm43498, Cfap47, Runx1t1, Dcdc2a, Prss35, Klk1b24, Fos, Cxcl12, Rdx, Schip1, Col1a2, RP23-402O17.1, Gm8730, Mpnd, Twist1, Vcam1, Amd-ps3, Lepr, Nrp1, Rps3a2, Klk1b22
